Organism: Homo sapiens
Source: Enrichr library LINCS L1000 Chem Pert
Set type: genes differentially expressed after treatment with a drug or compound
Resource: https://clue.io/

Up-regulated or higher (34):
GC MAGEA6 ABCB1 CDH1 CTSB KLF10 HLA-DPA1 SLC37A4 FHL1 CHST15 SCG5 MAGEA3 MT1F FGFR3 SLC16A3 C3 ARL4C JCHAIN LAPTM4B SLC3A1 CDCP1 IGFBP3 DSP YWHAE CP
SDC4 CALD1 FXYD5 CCL20 PCK1 ID1 GALNT14 EPCAM VCAM1

Down-regulated or lower (73):
SQLE, SULF1, ARMCX2, FZD7, RPS27L, DHRS2, CLIC3, MB, LIMCH1, DKK1, CST3, MLLT11, DBI, SCGB2A2, SOBP, INSIG1, GNG11, EIF1AY, UCP2, ETV5, ACSL3, PCDH9, GAS1, CD55, MARCKSL1,
MSMO1, COL5A2, ZMIZ1, ADI1, NRN1, MMP1, PEG3, TGFBR3, PDIA4, TOX3, MID1IP1, PTX3, HNMT, DLK1, LMO3, FDFT1, DDX3Y, FASN, TFF3, CCNG2, AZGP1, ZHX2, GLRX, MAP7, MYB,
ARID1A, CEP15, APOD, MAGED1, ETV1, POLR2L, UBE2S, PEG10, SRPX, KLK11, CA12, ATF5, NEBL, ALCAM, TFF1, ENPP1, CEMIP, HPGD, TFAP2B, LDLR, GSTP1, CREB1, PLEKHB1

Gene list: LJP006 HME1 24H-AT-7519-0.12
